E-7449
Homo sapiens, Harmonizome dataset LINCS L1000 CMAP Chemical Perturbation Consensus Signatures

Set type: small molecule perturbation
Association: gene-small molecule associations by differential expression of gene following small molecule perturbation
Measurement: gene expression by L1000 assay

Increased expression (6):
CD40, STK10, RALGPS2, ADH1C, NUDT6, UGT2B15

Decreased expression (7):
CASP10, E2F2, KIF17, RUFY1, DNAJC2, ULK4, DKC1
